Organism: Homo sapiens
Source: Harmonizome dataset Tahoe Therapeutics Tahoe 100M Perturbation Atlas
Set type: drug perturbation
Association: gene-drug perturbation associations by differential expression of gene following drug perturbation
Measurement: gene expression by RNA-seq

Increased expression (100):
- FNDC3B (fibronectin type III domain containing 3B)
- SMAD3 (SMAD family member 3)
- MACF1 (microtubule actin crosslinking factor 1)
- DST (dystonin)
- PALM2AKAP2 (PALM2 and AKAP2 fusion)
- HIVEP2 (HIVEP zinc finger 2)
- LOC112694756 (uncharaterized LOC112694756)
- LDHA (lactate dehydrogenase A)
- INTS6 (integrator complex subunit 6)
- TRIO (trio Rho guanine nucleotide exchange factor)
- MYH9 (myosin heavy chain 9)
- HMGA2 (high mobility group AT-hook 2)
- NIBAN2 (niban apoptosis regulator 2)
- AGAP1 (ArfGAP with GTPase domain, ankyrin repeat and PH domain 1)
- IMMP2L (inner mitochondrial membrane peptidase subunit 2)
- CD44 (CD44 molecule (IN blood group))
- PLEC (plectin)
- ATXN1 (ataxin 1)
- FLNA (filamin A)
- UACA (uveal autoantigen with coiled-coil domains and ankyrin repeats)
- CEP250 (centrosomal protein 250)
- PLOD2 (procollagen-lysine,2-oxoglutarate 5-dioxygenase 2)
- PITPNC1 (phosphatidylinositol transfer protein cytoplasmic 1)
- SVIL (supervillin)
- AHNAK2 (AHNAK nucleoprotein 2)
- NT5E (5'-nucleotidase ecto)
- ASPH (aspartate beta-hydroxylase)
- ANKRD11 (ankyrin repeat domain 11)
- SLC38A2 (solute carrier family 38 member 2)
- DCBLD2 (discoidin, CUB and LCCL domain containing 2)
- SH3KBP1 (SH3 domain containing kinase binding protein 1)
- ANO6 (anoctamin 6)
- MAP4K4 (mitogen-activated protein kinase kinase kinase kinase 4)
- CRIM1 (cysteine rich transmembrane BMP regulator 1)
- SAMD4A (sterile alpha motif domain containing 4A)
- PRKCA (protein kinase C alpha)
- KCNMA1 (potassium calcium-activated channel subfamily M alpha 1)
- IGFBP3 (insulin like growth factor binding protein 3)
- TBC1D8 (TBC1 domain family member 8)
- SDC4 (syndecan 4)
- SEPTIN9 (septin 9)
- PMEPA1 (prostate transmembrane protein, androgen induced 1)
- BCAR3 (BCAR3 adaptor protein, NSP family member)
- FMNL2 (formin like 2)
- EEF2 (eukaryotic translation elongation factor 2)
- SPOCK1 (SPARC (osteonectin), cwcv and kazal like domains proteoglycan 1)
- COL5A1 (collagen type V alpha 1 chain)
- RIGI (RNA sensor RIG-I)
- NAV2 (neuron navigator 2)
- DLGAP4 (DLG associated protein 4)
- ITGA3 (integrin subunit alpha 3)
- ABTB2 (ankyrin repeat and BTB domain containing 2)
- CD59 (CD59 molecule (CD59 blood group))
- NPAS2 (neuronal PAS domain protein 2)
- NUMA1 (nuclear mitotic apparatus protein 1)
- PTK2 (protein tyrosine kinase 2)
- AHNAK (AHNAK nucleoprotein)
- HNRNPA2B1 (heterogeneous nuclear ribonucleoprotein A2/B1)
- DYNC1H1 (dynein cytoplasmic 1 heavy chain 1)
- EXOC4 (exocyst complex component 4)
- HNRNPU (heterogeneous nuclear ribonucleoprotein U)
- FMN1 (formin 1)
- PCED1B (PC-esterase domain containing 1B)
- FLNB (filamin B)
- EXT1 (exostosin glycosyltransferase 1)
- STXBP1 (syntaxin binding protein 1)
- ZBTB20 (zinc finger and BTB domain containing 20)
- DDX5 (DEAD-box helicase 5)
- BICD1 (BICD cargo adaptor 1)
- WWTR1 (WW domain containing transcription regulator 1)
- SPTAN1 (spectrin alpha, non-erythrocytic 1)
- MPRIP (myosin phosphatase Rho interacting protein)
- HNRNPC (heterogeneous nuclear ribonucleoprotein C)
- PBX3 (PBX homeobox 3)
- ACTN1 (actinin alpha 1)
- CYTH1 (cytohesin 1)
- SHB (SH2 domain containing adaptor protein B)
- BHLHE40 (basic helix-loop-helix family member e40)
- STEAP3 (STEAP3 metalloreductase)
- BMPR2 (bone morphogenetic protein receptor type 2)
- NFAT5 (nuclear factor of activated T cells 5)
- MSN (moesin)
- ACTG1 (actin gamma 1)
- CNOT12 (CCR4-NOT transcription complex subunit 12)
- ZSWIM6 (zinc finger SWIM-type containing 6)
- RUNX1 (RUNX family transcription factor 1)
- MICAL2 (microtubule associated monooxygenase, calponin and LIM domain containing 2)
- PRR16 (proline rich 16)
- VCL (vinculin)
- PFKP (phosphofructokinase, platelet)
- MYO9B (myosin IXB)
- NFE2L1 (NFE2 like bZIP transcription factor 1)
- USP22 (ubiquitin specific peptidase 22)
- NCOR2 (nuclear receptor corepressor 2)
- ITGAV (integrin subunit alpha V)
- SEMA3C (semaphorin 3C)
- PGK1 (phosphoglycerate kinase 1)
- HSPA8 (heat shock protein family A (Hsp70) member 8)
- KIAA1671 (KIAA1671)
- PLEK2 (pleckstrin 2)

Decreased expression (100):
- GAPDH (glyceraldehyde-3-phosphate dehydrogenase)
- PTMA (prothymosin alpha)
- TAF1D (TATA-box binding protein associated factor, RNA polymerase I subunit D)
- VIM (vimentin)
- GOLGA4 (golgin A4)
- HILPDA (hypoxia inducible lipid droplet associated)
- POLR2A (RNA polymerase II subunit A)
- GNAS (GNAS complex locus)
- MT2A (metallothionein 2A)
- HSPA5 (heat shock protein family A (Hsp70) member 5)
- ZNF292 (zinc finger protein 292)
- SREK1 (splicing regulatory glutamic acid and lysine rich protein 1)
- ERO1A (endoplasmic reticulum oxidoreductase 1 alpha)
- RBM39 (RNA binding motif protein 39)
- TMSB10 (thymosin beta 10)
- RBPJ (recombination signal binding protein for immunoglobulin kappa J region)
- DIAPH3 (diaphanous related formin 3)
- TOP2A (DNA topoisomerase II alpha)
- PABPC1 (poly(A) binding protein cytoplasmic 1)
- HSP90B1 (heat shock protein 90 beta family member 1)
- DEK (DEK proto-oncogene)
- RPL12 (ribosomal protein L12)
- RPS23 (ribosomal protein S23)
- EIF1 (eukaryotic translation initiation factor 1)
- PNISR (PNN interacting serine and arginine rich protein)
- AKAP9 (A-kinase anchoring protein 9)
- PNRC1 (proline rich nuclear receptor coactivator 1)
- RPS8 (ribosomal protein S8)
- CBFA2T2 (CBFA2/RUNX1 partner transcriptional co-repressor 2)
- RPL32 (ribosomal protein L32)
- SMC4 (structural maintenance of chromosomes 4)
- NAMPT (nicotinamide phosphoribosyltransferase)
- LCORL (ligand dependent nuclear receptor corepressor like)
- MIS18BP1 (MIS18 binding protein 1)
- TPX2 (TPX2 microtubule nucleation factor)
- TXNRD1 (thioredoxin reductase 1)
- ANLN (anillin, actin binding protein)
- SETD5 (SET domain containing 5)
- GGNBP2 (gametogenetin binding protein 2)
- WSB1 (WD repeat and SOCS box containing 1)
- CHD1 (chromodomain helicase DNA binding protein 1)
- MATR3 (matrin 3)
- NUCKS1 (nuclear casein kinase and cyclin dependent kinase substrate 1)
- RAB1A (RAB1A, member RAS oncogene family)
- SEPTIN7 (septin 7)
- SEC24A (SEC24 homolog A, COPII component)
- AP3B1 (adaptor related protein complex 3 subunit beta 1)
- NCOR1 (nuclear receptor corepressor 1)
- MTDH (metadherin)
- WAC (WW domain containing adaptor with coiled-coil)
- TMEM263 (transmembrane protein 263)
- SCD (stearoyl-CoA desaturase)
- PPIG (peptidylprolyl isomerase G)
- ANKRD37 (ankyrin repeat domain 37)
- RPLP0 (ribosomal protein lateral stalk subunit P0)
- SGO2 (shugoshin 2)
- WDR45B (WD repeat domain 45B)
- MORF4L2 (mortality factor 4 like 2)
- P4HA1 (prolyl 4-hydroxylase subunit alpha 1)
- FTL (ferritin light chain)
- PHIP (PHIP subunit of CUL4-Ring ligase complex)
- SRRM1 (serine and arginine repetitive matrix 1)
- RPS29 (ribosomal protein S29)
- RPLP1 (ribosomal protein lateral stalk subunit P1)
- RACK1 (receptor for activated C kinase 1)
- DSCAM (DS cell adhesion molecule)
- CALU (calumenin)
- ANKRD28 (ankyrin repeat domain 28)
- S100A9 (S100 calcium binding protein A9)
- CNNM2 (cyclin and CBS domain divalent metal cation transport mediator 2)
- NUP58 (nucleoporin 58)
- COG5 (component of oligomeric golgi complex 5)
- RBM25 (RNA binding motif protein 25)
- RAB6A (RAB6A, member RAS oncogene family)
- TNPO1 (transportin 1)
- RB1CC1 (RB1 inducible coiled-coil 1)
- TTK (TTK protein kinase)
- BBX (BBX high mobility group box domain containing)
- CNOT2 (CCR4-NOT transcription complex subunit 2)
- ARID4B (AT-rich interaction domain 4B)
- TRA2A (transformer 2 alpha homolog)
- RPS11 (ribosomal protein S11)
- TAX1BP1 (Tax1 binding protein 1)
- KHDRBS1 (KH RNA binding domain containing, signal transduction associated 1)
- ASH1L (ASH1 like histone lysine methyltransferase)
- RPS12 (ribosomal protein S12)
- ARL6IP1 (ARL6 interacting reticulophagy regulator 1)
- SPAG9 (sperm associated antigen 9)
- RRBP1 (ribosome binding protein 1)
- NUP214 (nucleoporin 214)
- NAP1L1 (nucleosome assembly protein 1 like 1)
- DDX46 (DEAD-box helicase 46)
- ZNF207 (zinc finger protein 207)
- TM4SF1 (transmembrane 4 L six family member 1)
- SNX14 (sorting nexin 14)
- KDM2A (lysine demethylase 2A)
- APOLD1 (apolipoprotein L domain containing 1)
- HMGA1 (high mobility group AT-hook 1)
- PCNX1 (pecanex 1)
- IKBIP (IKBKB interacting protein)

Gene list: Oxaliplatin_SW 1271
Oxaliplatin perturbation in SW 1271 cell line (Tahoe Therapeutics)
